LJP005 SKBR3 24H-vemurafenib-10
Homo sapiens, Enrichr library LINCS L1000 Chem Pert

Set type: genes differentially expressed after treatment with a drug or compound
Resource: https://clue.io/

Up-regulated or higher (63):
- A2M (alpha-2-macroglobulin)
- ACP5 (acid phosphatase 5, tartrate resistant)
- ACSL1 (acyl-CoA synthetase long chain family member 1)
- AKR1C1 (aldo-keto reductase family 1 member C1)
- AKR1C2 (aldo-keto reductase family 1 member C2)
- AKR1C3 (aldo-keto reductase family 1 member C3)
- AQP3 (aquaporin 3 (Gill blood group))
- AREG (amphiregulin)
- ASNS (asparagine synthetase (glutamine-hydrolyzing))
- C1R (complement C1r)
- C1S (complement C1s)
- CBS (cystathionine beta-synthase)
- CCL4 (C-C motif chemokine ligand 4)
- CD44 (CD44 molecule (IN blood group))
- CEACAM6 (CEA cell adhesion molecule 6)
- CFD (complement factor D)
- CHI3L2 (chitinase 3 like 2)
- CHRDL1 (chordin like 1)
- CPA3 (carboxypeptidase A3)
- CSTA (cystatin A)
- CTSH (cathepsin H)
- DDIT4 (DNA damage inducible transcript 4)
- DEFB1 (defensin beta 1)
- DMBT1 (deleted in malignant brain tumors 1)
- EIF4EBP1 (eukaryotic translation initiation factor 4E binding protein 1)
- ETV5 (ETS variant transcription factor 5)
- FBLN1 (fibulin 1)
- HCAR3 (hydroxycarboxylic acid receptor 3)
- HOXA5 (homeobox A5)
- IDH2 (isocitrate dehydrogenase (NADP(+)) 2)
- IFITM1 (interferon induced transmembrane protein 1)
- IGKC (immunoglobulin kappa constant)
- IGL (immunoglobulin lambda locus)
- JCHAIN (joining chain of multimeric IgA and IgM)
- LGALS3 (galectin 3)
- LPL (lipoprotein lipase)
- MAPK13 (mitogen-activated protein kinase 13)
- MTSS1 (MTSS I-BAR domain containing 1)
- MTUS1 (microtubule associated scaffold protein 1)
- NIBAN1 (niban apoptosis regulator 1)
- NRN1 (neuritin 1)
- OLFML2B (olfactomedin like 2B)
- OLFML3 (olfactomedin like 3)
- PCK2 (phosphoenolpyruvate carboxykinase 2, mitochondrial)
- PCOLCE (procollagen C-endopeptidase enhancer)
- PHGDH (phosphoglycerate dehydrogenase)
- PLA2G2A (phospholipase A2 group IIA)
- PLS1 (plastin 1)
- PLTP (phospholipid transfer protein)
- PRR7 (proline rich 7, synaptic)
- PSAT1 (phosphoserine aminotransferase 1)
- PYCR1 (pyrroline-5-carboxylate reductase 1)
- RARRES1 (retinoic acid receptor responder 1)
- RETREG1 (reticulophagy regulator 1)
- RGS1 (regulator of G protein signaling 1)
- RXYLT1 (ribitol xylosyltransferase 1)
- SAT1 (spermidine/spermine N1-acetyltransferase 1)
- SLC39A8 (solute carrier family 39 member 8)
- SLPI (secretory leukocyte peptidase inhibitor)
- SNHG32 (small nucleolar RNA host gene 32)
- ST6GAL1 (ST6 beta-galactoside alpha-2,6-sialyltransferase 1)
- UCHL1 (ubiquitin C-terminal hydrolase L1)
- VCAN (versican)

Down-regulated or lower (24):
- PLOD2 (procollagen-lysine,2-oxoglutarate 5-dioxygenase 2)
- HSPB1 (heat shock protein family B (small) member 1)
- DDX3Y (DEAD-box helicase 3 Y-linked)
- SERPINE1 (serpin family E member 1)
- DIO1 (iodothyronine deiodinase 1)
- HMGCS1 (3-hydroxy-3-methylglutaryl-CoA synthase 1)
- HSPA1A (heat shock protein family A (Hsp70) member 1A)
- CDC25A (cell division cycle 25A)
- BST2 (bone marrow stromal cell antigen 2)
- MT2A (metallothionein 2A)
- PODXL (podocalyxin like)
- CSRP2 (cysteine and glycine rich protein 2)
- CCL2 (C-C motif chemokine ligand 2)
- MYB (MYB proto-oncogene, transcription factor)
- NUSAP1 (nucleolar and spindle associated protein 1)
- ZDHHC6 (zDHHC palmitoyltransferase 6)
- CDC20 (cell division cycle 20)
- DCK (deoxycytidine kinase)
- IDI1 (isopentenyl-diphosphate delta isomerase 1)
- GLIPR1 (GLI pathogenesis related 1)
- MSMO1 (methylsterol monooxygenase 1)
- CDC42EP3 (CDC42 effector protein 3)
- CKB (creatine kinase B)
- NPR3 (natriuretic peptide receptor 3)
